Organism: Homo sapiens
Source: Enrichr library LINCS L1000 Chem Pert
Set type: genes differentially expressed after treatment with a drug or compound
Resource: https://clue.io/

Up-regulated or higher (31):
ADM, ATP2B2, ATXN10, CCKBR, CEND1, CINP, CLDN18, DBP, DDX60, ECHDC1, EED, GNAS, HDGFL3, IFT122, LDB3, NPEPL1, NSDHL, OR2W1, PAGR1, PKLR, PTMA, PTPN21, REEP4, RPA1, SIGLEC8,
SOX11, SPICE1, WASHC3, WNT7A, WSB2, ZNF365

Down-regulated or lower (59):
GABRA2, MFNG, TFDP1, ZP2, CENPS, EEF1D, AGTR2, SGF29, AAK1, BLOC1S1, ADA, FMO2, ZSCAN18, ZNF821, CFAP68, CCL18, PVR, ARHGAP11A, EN1, ZPBP, ZWILCH, ZSCAN5A, BLNK, KIAA0509, IL1R1,
ZWINT, CD7, POLR1HASP, LOXL3, ZSWIM1, JPT2, RRN3, YME1L1, RFC5, DCAF11, DHX38, ZNF862, AMDHD2, ZNF839, ACSBG1, DHRS2, TANC2, AGTR1, HHEX, ATF4, CUL4B, ZRSR2, PWP1, XBP1, COL8A1,
ARHGAP35, NEU2, KDM3A, PTK2B, HTR3A, ZSCAN2, PSMC6, TMEM267, CLDN7

Set: CPC005 A549 6H-tcs 359-10.0
